Gallic acid (hydrate)_MIA PaCa-2
Homo sapiens, Harmonizome dataset Tahoe Therapeutics Tahoe 100M Perturbation Atlas

Gallic acid (hydrate) perturbation in MIA PaCa-2 cell line (Tahoe Therapeutics)

Set type: drug perturbation
Association: gene-drug perturbation associations by differential expression of gene following drug perturbation
Measurement: gene expression by RNA-seq

Increased expression (100):
MT2A, PSD3, DST, TP63, STAT1, SEMA3A, IMMP2L, HLA-B, EIF2AK2, CADM2, RPS12, PRELID2, MT1E, RASSF8, RPL36, RPS19, RPL37A, RAB27B, PLEKHA4, GBE1, RIGI, RPL23, BIRC3, BCAR3, TSC22D1,
RPL26, DPYD, ANGPTL4, SERPINE1, ENO1, RAD51B, RPLP2, IFIH1, IFIT3, DDX60L, IFI6, NPAS2, IFITM1, ZC3HAV1, AKAP12, B2M, RPS27, TPT1, RNF213, RPS3, EFNA5, PDE10A, MT1X, ANKRD36, SDK1,
LPP, PARP14, MYCBP2, ASPH, UACA, RPL31, TPRG1, PARP9, SLC25A37, AREG, PLSCR1, PABPN1, SYNE2, PALM2AKAP2, HIVEP2, HIVEP3, PNPT1, WARS1, FERMT1, PLAUR, CFLAR, RPS8, TRIM56, CAPRIN2, KCNMA1,
KTN1, HDAC9, SUPT16H, ANKIB1, AGAP1, SPATS2L, ZDHHC14, EXOC4, SP100, CSMD3, PMEPA1, NFAT5, CEP128, RPL35A, ANKRD12, RPL37, RPL35, CXCL8, IL1RAPL1, OAS3, VIM, CALD1, ARL4C, DPYSL2, CD44

Decreased expression (100):
GAPDH HSP90B1 HSPA5 ERO1A PABPC1 POTEF EEF2 DLG1 MAP1LC3B GARS1 P4HB LOC112694756 SLC38A2 TXNRD1 ACTG1 CANX RAB7A GPRC5A HSPA9 SPAG9 LDHA EGR1 JMJD1C FTH1 AHNAK
SCD CNOT1 HMGA1 UAP1 TMEM123 KDM3A POLR2A RAI1 UBC CALR WDR45B PTMA SMURF2 EIF4A1 HDLBP FTL PDIA6 EIF1 ANXA1 TSC22D2 PGK1 NUP58 PPP2R2A GNPDA1 AP2B1
PKM IARS1 SBNO1 GSK3B RBM39 WASF2 PUM2 PIK3C2A PDIA3 BIRC6 PHLDA1 STRN3 ZFP36L1 BRWD1 YBX1 MAP4 ZNF207 WAC RLF TOP1 MAP3K2 FLNB TM4SF1 SEPTIN7 ZFAND3
RTN4 MORF4L2 FUS SBF2 ARF1 TMSB10 SRGAP1 RAB1A FXR1 BSG TFRC CLIP2 GOLGA4 MLLT10 SMG1 SRPK2 LRRC49 TAOK1 VDAC1 LRPPRC TRA2A APP DYRK1A ADAM17 LMAN1
